Organism: Mus musculus
Source: Enrichr library TF Perturbations Followed by Expression
Set type: genes differentially expressed after knockdown, knockout, mutation or overexpression of the named gene
Resource: http://www.ncbi.nlm.nih.gov/geo/

Up-regulated or higher (234):
A4galt, Loricrin, Acta1, Actn2, Adi1, Adipoq, Alas2, Alkbh2, Alpk2, Amhr2, Ankrd1, Anxa9, Apobec2, Arsk, Asb5, Aspa, Asprv1, Atp2a1, Aurkb, B3gnt3, Baiap2l1, Bpifa1, Bpifb1, Calml3, Cap2,
Ccl19, Ccl2, Ccl7, Ccnb1ip1, Cd109, Cd99, Cdh16, Cdh2, Cdhr1, Cdkn1a, Cenpi, Cers3, Cfd, Ciart, Ckap2, Ckm, Ckmt2, Cmya5, Cnfn, Cox6a2, Cox7a1, COX8BP, Crct1, Csrp3, Cthrc1,
Ctse, Cx3cr1, Cyp2e1, Cysrt1, Dapl1, Dbp, Dcaf17, Dcstamp, Dctn4, Decr2, DEFB104A, Dgat2, Dhcr24, Dhrs7c, Dmbt1, Lbp, Elovl6, Elovl7, Eno3, Fabp3, Fam167b, Fam25a, Fgf18, Fhod3, Folr2,
Rgs16, Gdnf, Gfpt2, Glo1, Glycam1, Golm2, Gucy1a1, H19, Hamp, Haspin, Hepacam, Hpgds, Hspa1a, Hspb6, Hspb7, Il6, Ildr2, Itih5, Kazald1, Klhl41, Klk8, Kntc1, Kprp, Krt13, Krt15,
Krt4, Krt5, Krt78, Krtap17-1, Krtdap, Lamc3, Lce1b, Lce1c, Lce1d, Lce3a, Lce3c, Ldb3, Lefty1, Lgals7, Lmod2, Ltf, Lum, Mb, Me3, Melk, Mesp2, Mrap2, Mrs2, Mt4, Mybpc2,
Mybpc3, Mybphl, Myh1, Myh6, Myh8, Myl1, Myl3, Myl4, Myl7, Mylk3, Mylpf, Myom1, Myom2, Myot, Myoz2, Ncmap, Ncr1, Ndrg4, Neb, Nectin3, Negr1, Nppa, Nrn1, Nudt17, Obscn,
Paqr3, Pdk4, Per2, Per3, Pgam2, Pkp1, Pla2g4f, Plin4, Plk1, Pln, Ccn3, Popdc2, Prdm8, Prep, Prg2, Prg4, Psapl1, Psrc1, Pgf, Ptgs1, Ptprg, Pygm, Rbm20, Rbm45, Reg3g,
Retn, Rflna, Rgs5, Rpl7l1, Ryr2, Scara3, Scgb3a1, Scn3b, Serpina10, Serpinb11, Serpinb12, Serpinb2, Sp5, Slc27a3, Slc37a2, Slc47a1, Sln, Smpx, Spc24, Spdl1, Spin4, Spink5, Sprr1a, Sprr3, Srl,
St6galnac4, Sybu, Tafa1, Tcap, Tex11, Tex15, Tff2, Tgm1, Tgm3, Thrsp, Timeless, Timp1, Tk1, Tm4sf5, Tmem132d, Tmem182, Tmem45b, Tmem71, Tnfrsf12a, Tnfsf9, Tnnc1, Tnnc2, Tnni3, Tnnt2, Tnnt3,
Trim54, Trim63, Ttn, Txlnb, Uchl1, Unc5b, Vars1, Vgll4, Rad51

Down-regulated or lower (204):
Grp, Abcc3, Abhd1, Acox2, Acsm1, Adgb, Agr3, Ak7, Akap14, Mak, Angptl1, Anxa8, Aox1, Aplnr, Arsj, Bbof1, Bex2, Bmpr1b, Bnipl, Calcr, Camp, Capsl, Ccdc122, Ccdc181, Ccdc40,
Cckar, Ccl11, Ccl20, Cd177, Cdhr3, Cep70, Cercam, Cfap184, Cfap263, Cfap45, Cfap52, Cfap53, Cfap65, Chchd10, CLCA3P, Cldn10, Clec1b, Clec4d, Clec4e, Clic6, Creg1, Crispld2, Csf3r, Ctxn1, Cwc22,
Cxcl13, Cxcl17, Cxcl5, Cxcr6, Cyp1b1, Cyp26b1, Cyp2s1, Cytl1, Dcdc2a, Ddt, Derl3, Deup1, Dnaaf11, Dnah11, Dnah6, Dnai3, Dnajb13, Dnali1, Drc12, Dydc2, Dynlrb2, Dynlt4, Eaf2, Efcab10, Efhc1,
Elf5, Enkur, Eno4, Fabp7, Fam171b, FAM183BP, Fam216b, Fam47e, Fmo3, Foxj1, Fpr1, Gdf15, Gdpd3, Gnb1, Golt1b, Gpx2, Gsta3, Gstm1, Gstm2, Gstt1, Gstt2, Gzmk, H2bc18, Hsf4, Igfbp2,
Ighg3, Igkc, Iglc2, Iqcg, Itpka, Iyd, Kcnj13, Krt79, Liph, Lrat, Lrguk, Lrrc18, Lrrc23, Lrrc26, Lrrc34, Lrrc36, Ly6d, Lypd2, Lyrm4, Lyve1, Meig1, Mmp9, Mns1, Morn2, Morn5,
Mtcl2, Mycbpap, Nek5, Nfe2l2, Nme5, Nqo1, Odad2, Odad3, Odad4, Olfml2a, Orm1, Orm2, Osgin1, Padi4, Pdia2, Ggt1, Pih1d2, Pir, Pla2g4b, Pon1, Ppbp, Ppil6, Ppp1r36, Ptgr1, Pxdc1,
Reep6, Rnf128, Rnf208, RPS4XP3, Rsph1, Rsph10b, Rsph4a, Serpind1, SIGLEC5, Slc11a1, Slc16a12, Slc40a1, Slc4a4, Slc6a12, Slc7a11, Smim5, Sncg, Snhg11, Sox2, Spa17, Spag6, Sptssb, Stab2, Stk33, Stmnd1,
Susd2, Tekt1, Tekt4, Tex26, Tmem14c, Tmem212, Tmem232, Tnfaip2, Tnfrsf13c, Tnn, Togaram2, Tppp3, Trib3, Trim10, Trim5, Tsacc, Tsnaxip1, Tspoap1, Ttc29, Ttc39a, Txnrd1, Ugt1a10, Uts2r, Vnn1, Wnk4,
Xaf1, Xylb, Zmynd10, Zmynd12

Set: NFE2L2 KO MOUSE GSE18344 CREEDSID GENE 1263
Study: GSE18344
